Organism: Homo sapiens
Source: Harmonizome dataset LINCS L1000 CMAP CRISPR Knockout Consensus Signatures
Set type: gene perturbation
Association: gene-gene associations by differential expression of gene A following perturbation of gene B
Measurement: gene expression by L1000 assay

Increased expression (249):
CASP10, LCN2, IKZF1, SERPINA3, CXCL1, LGALS13, DEFB1, KRT14, CCL20, CXCL8, KRT15, SERPINB2, TFF1, REG1A, OLFM4, GABRP, GNAS, KRT19, CD74, CRABP2, MAGEA3, PRAME, XIC, ABHD6, TSPAN8,
IFI44, RCAN1, SERPINA5, ASS1, IFI27, HLA-DRA, PEG3, TCN1, PI3, CES1, HLA-DRB1, FCGBP, CFB, CXCL14, PENK, IFIT1, IFI6, PITX3, NPTX2, TM4SF1, MX1, S100A7, MX2, LGALS3BP, LGALS4,
IFI16, ADD3, DKK1, MDK, IFITM1, MAGEA12, SCUBE2, MXRA5, PDZK1IP1, H2AC6, NELL2, STEAP1, HOXC6, IFITM3, STK10, TAF10, CSTA, S100A12, LTF, VCAN, SERPINB1, MAFB, POLR2D, KRT17, RARRES1,
KLK11, ISG15, AQP9, MSX1, TMPRSS4, IGFBP1, CHP1, PROM1, SCGB2A2, AEBP1, IL1RN, HOXB7, NSG1, PTGES, MIA, ADI1, IFITM2, S100A11, EIF2S3, LSM5, KRT5, FAM171A1, CYTL1, PNMA8A, KLK10,
MICB, PDCD4, MEN1, MUC4, CRISPLD2, NUTF2, CTSK, ADIPOQ, C5AR1, PLAT, HLA-DPA1, ANPEP, HOXC10, H1-2, IFI44L, APOBEC3A, HMGA1, SAMD9, RAMP1, SRPX, RETREG1, CDKN1A, LEF1, SFRP1, F2RL1,
SH2B3, BEX1, CRYAB, COMP, DAXX, ROBO1, GREM1, LOX, CALR, MT1X, HOXB2, COL14A1, OASL, H2BC12, FRZB, IL1B, CXCL3, LPAR6, MCAM, BAMBI, GAS7, PBLD, HOXB6, ITIH5, ITM2C,
DNAJC12, NT5E, TMEM45A, CLEC11A, RRAD, S100B, PLAAT4, ISG20, CTSG, VIM, GPM6B, AMDHD2, PCOLCE2, IVNS1ABP, IL24, LINC00623, IFNAR2, SORD, WDR26, OLFML3, REG3A, CEACAM1, THBS4, PDLIM4, ANXA6,
DLK1, LSP1, TFPI2, TUBB2B, NDN, PRKCA, APOB, CCNG1, G0S2, PGF, SERPINB6, AOX1, CFI, CFD, EMP1, TNFRSF1A, NVL, DNMBP, RHCG, VTCN1, ARG2, AKAP12, CDCP1, PGGHG, MT2A,
FABP1, HNRNPL, OAS3, REG1B, MMD, TUBB2A, HOXC4, CD99, IGF2BP3, FOSL2, SLC18A1, LILRA2, ITGA4, AZU1, OAS2, EGFL6, NFATC3, KRT13, XBP1, TP53I3, TGFA, QPRT, HSPA2, JUND, VNN1,
PRDX2, FMOD, INHBA, KLK8, ALB, TSPAN14, TNFAIP6, CLEC2B, GOLGA8H, PARP8, ATF3, DEGS1, SRPX2, PTEN, EPB41L3, TRIM29, S100A2, CD96, STAB1, SYNM, GPSM3, GCNT3, DCN, RTN3

Decreased expression (248):
DNAJA3, HOPX, MEF2C, MAP7, CXCL9, PPP1R13B, LMO3, HPGD, SFTPC, CADM1, MYBPC1, TNS3, PHACTR2, GJA1, RPS4Y1, CLU, SFTPA2, SFTPB, TBX2, COL4A3, TTN, TXNDC9, ZNF589, NCALD, VEGFA,
CSRP3, CXCL13, SFTPD, HMGB3, CCNF, NPR3, SLC38A1, EPHX1, ID1, AKR1C1, TSPAN5, ALCAM, PDGFC, NCAPD3, ARHGEF10, CA2, ENPP2, RGS1, PLN, CD200, CYB5A, AKR1C3, AKR1C2, SLC27A2, C4BPA,
PDE8B, MAP3K5, IDO1, MICAL2, MYL1, CHI3L1, MYL2, MYH11, TFRC, ATP8A1, CBX7, FCN3, FRY, TNNC1, LBH, EFNB2, ZBTB38, GRIA2, PLA2G2D, PLPP3, FZD5, RHOBTB2, FHL1, NDNF, DPYSL3,
CTSH, EPHA4, AQP4, CHIT1, TNNT1, TCIM, EIF1AY, FBP1, ADAM28, NRGN, ATP8B1, EHD2, TACC1, FLRT3, ID4, KDM5D, USP13, CUX1, BCAT2, ABCC4, NEBL, DDR2, HMGCS2, CERK, TOX,
AQP1, MCM5, KLHL41, AMIGO2, SLN, NCKIPSD, CKS2, BCL11A, EGLN3, CRIP2, CDS1, ANOS1, PTPRM, SLC26A2, DMD, METAP1, SCGN, NFKBIE, VIPR1, DIO2, GADD45G, PARM1, ALPL, NKX2-1, REEP1,
CNTNAP2, SYT17, NR4A2, DOCK9, EIF2D, CACNA2D2, SETBP1, TPSAB1, ZBTB20, RHOBTB3, NXN, ITM2A, RBPMS, ACD, IKBKE, CKM, MB, CYP2B6, NEDD4L, MYOT, SEMA6A, KCNE4, SLIT2, SIK1, ATP2B4,
ENO1, DCSTAMP, P3H2, NUAK1, NUP58, DYNLL1, CNOT7, LDOC1, PRKCZ, PCYOX1, RFC3, ABCA3, SLC34A2, GPC4, GGTLC1, CDC42EP3, RAP2A, MYH10, PTPRN2, TFEC, NUDT9, NR4A1, ACO2, TNNI1, ACADL,
PBX1, ACTA1, PRR11, NR2F2, TMSB15A, TSPO, G6PD, LRP2, DST, H2AX, KIF20A, CLEC10A, EMX2, UNC13B, HLA-DOB, PDPK1, CENPX, POLE2, PCDH9, CDK5R1, MAOA, HSPA14, NUP85, FAHD2A, PTPRD,
TNFSF13B, MSLN, MYH2, RAB33A, NEK2, SYNE2, FANCL, MYLIP, PPL, CLIP3, GINS1, ST13, MYL11, ENDOD1, C7, MEIS2, CLDN10, HNRNPA3, SIVA1, FILIP1L, ACTC1, EDEM1, TESC, ALOX15B, BNC2,
SLC7A5, SLC46A3, RAMP3, BDNF, TEX261, FGFR1, ZNF160, CCNB1, TFAP2A, CBFA2T3, FOXF1, ZNF512B, LDB3, ADCY9, GSTT2, XYLT1, NDRG2, TM6SF1, PLXND1, GCLC, ARB2A, MIOS, CAMK2B

Gene set: P3H3
prolyl 3-hydroxylase 3. The protein encoded by this gene belongs to the leprecan family of proteoglycans, which function as collagen prolyl hydroxylases that are required for proper collagen biosynthesis, folding and assembly. This protein, like other family members, is thought to reside in the endoplasmic reticulum. Epigenetic inactivation of this gene is associated with breast and other cancers, suggesting that it may function as a tumor suppressor. [provided by RefSeq, Aug 2013] (NCBI Entrez Gene Database, 10536)
Link: https://ncbi.nlm.nih.gov/gene/10536
